Set: BRD-K90735586_5-PHENYL-4,7-DIHYDROTETRAAZOLO[1,5-A]PYRIMIDINE (Compound C)_CL34_6.0_h_10.0_um
Species: Homo sapiens
Database: Harmonizome dataset LINCS L1000 CMAP Signatures of Differentially Expressed Genes for Small Molecules
Set type: small molecule perturbation
Association: gene-small molecule associations by differential expression of gene following small molecule perturbation
Measurement: gene expression by L1000 assay

Increased expression (63):
DHRS2, TRD, SERPINE2, MTA1, COLEC12, SLC4A4, 1060P11.3, BCHE, GATM, TF, GAL, RELB, CDC42BPA, NES, CETN2, TARP, STC1, MFAP2, HOMER3, GNAS, MEIS2, TES, VIM, TCF4, ELOB,
ABAT, APMAP, HMGB3, SFRP1, AUTS2, RBP1, EFNB2, NIBAN1, KIF5C, IGF2BP3, DDR2, KRT7, LMNA, DLK1, HLA-B, TSPAN5, ZFP36L1, KRT13, COL6A2, HLA-G, TM4SF4, CCND2, COL1A2, S100P, MS4A3,
MGP, VGLL4, PBX1, ARHGEF7, ATP6V1D, SLC75A1, RRBP1, PRSS2, CA2, SERPINB3, TRDV3, TNFSF10, CDH1

Decreased expression (103):
- ADI1 (acireductone dioxygenase 1)
- AEBP1 (AE binding protein 1)
- AGR2 (anterior gradient 2, protein disulphide isomerase family member)
- AMD1 (adenosylmethionine decarboxylase 1)
- AMIGO2 (adhesion molecule with Ig like domain 2)
- AOPEP (aminopeptidase O (putative))
- APOD (apolipoprotein D)
- AREG (amphiregulin)
- ARMCX3 (armadillo repeat containing X-linked 3)
- ARPP19 (cAMP regulated phosphoprotein 19)
- ATG3 (autophagy related 3)
- ATP6V0B (ATPase H+ transporting V0 subunit b)
- BIRC3 (baculoviral IAP repeat containing 3)
- C6orf62 (chromosome 6 open reading frame 62)
- CD52 (CD52 molecule)
- CDK4 (cyclin dependent kinase 4)
- CDK6 (cyclin dependent kinase 6)
- CDKN1B (cyclin dependent kinase inhibitor 1B)
- CEACAM5 (CEA cell adhesion molecule 5)
- CEACAM6 (CEA cell adhesion molecule 6)
- CIRBP (cold inducible RNA binding protein)
- COX5A (cytochrome c oxidase subunit 5A)
- CRK (CRK proto-oncogene, adaptor protein)
- CSK (C-terminal Src kinase)
- CYFIP2 (cytoplasmic FMR1 interacting protein 2)
- DCN (decorin)
- DDX42 (DEAD-box helicase 42)
- DEGS1 (delta 4-desaturase, sphingolipid 1)
- DKK3 (dickkopf Wnt signaling pathway inhibitor 3)
- DLD (dihydrolipoamide dehydrogenase)
- DMAC2L (distal membrane arm assembly component 2 like)
- DNAJB1 (DnaJ heat shock protein family (Hsp40) member B1)
- DST (dystonin)
- EBNA1BP2 (EBNA1 binding protein 2)
- EGR3 (early growth response 3)
- EIF2S3 (eukaryotic translation initiation factor 2 subunit gamma)
- EIF5 (eukaryotic translation initiation factor 5)
- EPB41L2 (erythrocyte membrane protein band 4.1 like 2)
- G3BP1 (G3BP stress granule assembly factor 1)
- GDF15 (growth differentiation factor 15)
- GNPTAB (N-acetylglucosamine-1-phosphate transferase subunits alpha and beta)
- GPRC5A (G protein-coupled receptor class C group 5 member A)
- HEXIM1 (HEXIM P-TEFb complex subunit 1)
- HOXB6 (homeobox B6)
- HPRT1 (hypoxanthine phosphoribosyltransferase 1)
- IDH3A (isocitrate dehydrogenase (NAD(+)) 3 catalytic subunit alpha)
- INPP4B (inositol polyphosphate-4-phosphatase type II B)
- IPO7 (importin 7)
- KCNK1 (potassium two pore domain channel subfamily K member 1)
- KRT14 (keratin 14)
- LAMP3 (lysosome associated membrane protein 3)
- LPIN1 (lipin 1)
- MET (MET proto-oncogene, receptor tyrosine kinase)
- MOAP1 (modulator of apoptosis 1)
- MTHFD2 (methylenetetrahydrofolate dehydrogenase (NADP+ dependent) 2, methenyltetrahydrofolate cyclohydrolase)
- MTUS1 (microtubule associated scaffold protein 1)
- NAP1L1 (nucleosome assembly protein 1 like 1)
- NQO2 (N-ribosyldihydronicotinamide:quinone dehydrogenase 2)
- NUSAP1 (nucleolar and spindle associated protein 1)
- OAT (ornithine aminotransferase)
- OLFM1 (olfactomedin 1)
- OSBPL10 (oxysterol binding protein like 10)
- PCLAF (PCNA clamp associated factor)
- PFKFB3 (6-phosphofructo-2-kinase/fructose-2,6-biphosphatase 3)
- PIP (prolactin induced protein)
- PLEKHB2 (pleckstrin homology domain containing B2)
- PLS1 (plastin 1)
- PRPF4 (pre-mRNA splicing tri-snRNP complex factor PRPF4)
- PRPS2 (phosphoribosyl pyrophosphate synthetase 2)
- RABGGTB (Rab geranylgeranyltransferase subunit beta)
- RBM3 (RNA binding motif protein 3)
- RCAN1 (regulator of calcineurin 1)
- RETREG1 (reticulophagy regulator 1)
- RPL36AL (ribosomal protein L36a like)
- RRM2 (ribonucleotide reductase regulatory subunit M2)
- RRS1 (regulator of ribosome synthesis 1)
- RSL1D1 (ribosomal L1 domain containing 1)
- SF1 (splicing factor 1)
- SFN (stratifin)
- SLC1A1 (solute carrier family 1 member 1)
- SMS (spermine synthase)
- SNAP23 (synaptosome associated protein 23)
- SOD2 (superoxide dismutase 2)
- SPATA20 (spermatogenesis associated 20)
- STXBP2 (syntaxin binding protein 2)
- SULF1 (sulfatase 1)
- SYBU (syntabulin)
- TAF1D (TATA-box binding protein associated factor, RNA polymerase I subunit D)
- TCIM (transcriptional and immune response regulator)
- TGFBR2 (transforming growth factor beta receptor 2)
- TIMM9 (translocase of inner mitochondrial membrane 9)
- TM2D3 (TM2 domain containing 3)
- TOMM20 (translocase of outer mitochondrial membrane 20)
- TOP2A (DNA topoisomerase II alpha)
- TOX3 (TOX high mobility group box family member 3)
- TPD52 (tumor protein D52)
- TRIM22 (tripartite motif containing 22)
- TSPAN8 (tetraspanin 8)
- TYRP1 (tyrosinase related protein 1)
- UBE2G2 (ubiquitin conjugating enzyme E2 G2)
- UCP2 (uncoupling protein 2)
- USP1 (ubiquitin specific peptidase 1)
- YME1L1 (YME1 like 1 ATPase)
